Organism: Homo sapiens
Source: Harmonizome dataset LINCS L1000 CMAP CRISPR Knockout Consensus Signatures
Set type: gene perturbation
Association: gene-gene associations by differential expression of gene A following perturbation of gene B
Measurement: gene expression by L1000 assay

Increased expression (248):
CXCL10, CXCL13, IFI44L, CDKN2A, G0S2, FABP4, IDO1, CFD, FBLN1, MEIS2, CXCL9, KRT18, COL15A1, TOX3, IFI27, ABHD4, MX2, CXCL11, KRT19, CHGB, TFF3, MAGEA3, RGCC, SERPINA1, SFRP1,
SNAI2, MX1, ARHGEF40, SLCO4A1, SPOCK1, TBX3, ROBO1, SPINK1, GREM1, RHOBTB3, IGF2BP3, SPEN, NIT1, ASNS, TGFBI, HSPA1A, DUSP6, ASAP2, MET, AKR1C2, TIMP3, CAMK2N1, TENT5A, CD40, AIM2,
GPX2, COL14A1, DST, TRIB3, SERPING1, AKR1C1, ALOX5, VEGFA, TMEM176B, AZGP1, FBN2, RNF128, NAV2, ACKR3, PLPP3, GPNMB, HSD17B2, KRT8, CXCR4, CEACAM6, PDGFC, BTG1, TAP1, COMT, C1QB,
ISG15, BEX1, IRS2, MFAP4, MMP2, PLXNB2, PJA1, STC2, ADIRF, DAXX, MME, FGFR2, HNMT, FXYD3, TPSAB1, ANPEP, TNFRSF21, GEM, MXRA5, ADRB2, EGR1, PPL, APOD, PLAT, IRS1,
XAF1, KYNU, SLC7A1, L1CAM, SAP30, CFB, RIN2, PLAU, GBP2, LGALS4, PPARG, CEACAM5, C1QA, IFIT1, LGALS3BP, GOLGA8A, HEPH, ZBTB16, IFI44, PDLIM4, ATF3, COL6A3, MAOA, ASPH, FOXF1,
ZCCHC2, SLC7A8, PDLIM1, ALB, ALDOB, CCL19, TGFBR3, BST2, KIF2C, MGLL, GBA1LP, RTN2, ASS1, CORO1B, GADD45A, HOXA10, CD44, RSAD2, GABRE, MT1E, ADH1B, TGFB1I1, HOXB2, SOX9, MMP1,
FABP5, GRIA2, MT1G, IGFBP5, SLC24A3, CHAC1, APOB, CTSH, IL2RB, PTK2, TGM2, PFN2, HMGA1, IFI6, RUNX1T1, HMG20B, SMARCC2, ITPR3, ZMIZ1, IL15RA, AKR1C3, FZD2, CST4, NEBL, CDC42EP3,
UTP14A, TRIB1, CXCL8, NT5E, LAMB3, ST18, IL1B, ASPN, HPGD, SHOX2, CST1, WEE1, HSD17B6, CEBPB, SLC15A3, DDAH1, GRK5, GBP1, BASP1, STK26, TAX1BP1, CDK6, TUBA4A, ETS2, BRD4,
NRIP1, PLXNA1, OGT, SOCS1, STX4, FOXF2, UPF3B, IRF9, PHACTR2, SYBU, ISG20, LCK, TYMP, AOC1, ACSL1, STK39, MT2A, DNAJA3, ZMYND8, CST2, PLIN2, MICALL2, BIK, SERPINB5, PFDN4,
VPS13B, H2BC12, PEG10, TENT4A, RND3, IL6, PTBP2, HLA-F, NEAT1, FKBP1B, CPA3, HOXB6, SRSF4, OAS3, H2BC5, AGTR1, HIRA, ARNT2, MID1IP1, PRRC2C, SLIT2, CD163, PMP22

Decreased expression (250):
FABP7, S100A7, NUSAP1, LTF, PRR7, MEF2C, CRIP1, SLC4A4, STK10, DDX11, KCNJ16, CASP10, HOPX, DNTT, DAPK1, TSPYL5, CALML5, BBOX1, CA2, PROM1, KLK7, SPINK2, IMPA2, AQP3, SLC47A1,
TLR4, ASRGL1, PADI2, PNMA2, PCYOX1, ID4, ANXA6, FGFR1, CLCA2, MB, DEFB1, NLRP2, PDZK1IP1, KIF20A, TFPI2, GRB14, LAMP5, NNMT, EMX2, SHCBP1, RNASET2, KLK6, DHCR7, DIRAS3, ACSM3,
SOSTDC1, CA12, KLK5, SPON1, PLK1, LAT2, NRGN, CRYAB, PI3, KLK8, ARID4A, PRMT1, LAPTM5, SCGB2A1, NDN, NRN1, TEAD4, GLDC, GREB1, LCN2, AQP4, SLPI, SLC3A1, F12, SLC17A3,
CRIP2, GLTP, POLE3, ADGRG6, NPIPB3, NPC2, TOR1A, MFAP3L, BMP6, SLC15A2, METRN, RPP40, GRAMD1C, S100A10, DRC9, LY6D, APPL1, SPARC, DSG1, ALDH3B2, EPHA4, MLF1, AMPD1, DEGS1, MYOM2,
CLCA1, ACSBG1, CFI, PLIN3, DLGAP5, PDLIM3, FGFR3, GUCY1B1, SDHAF3, WWTR1, AK4, PPP1CB, ADGRE1, MYH10, AMACR, ACAT2, GFAP, RASSF2, PPP1R2, RPS14P3, EEF1A2, PRKCQ, ACTN2, CLIC3, ATP6V1D,
CD1E, MIPEP, MSMO1, MUC4, RCBTB2, OGFOD1, MAP7, CYBA, PDE4B, RBM47, CHST15, SLN, NME5, RETREG1, RARRES1, FBXO11, BSPRY, RBM38, STEAP1, FAM30A, BHLHE41, FCGBP, KCTD12, CDCA4, NSG1,
CDH2, SERPINB3, CLEC11A, SH3TC1, SLC1A1, ATP5F1C, CX3CR1, CDH6, ABCG2, KLHDC8A, CDC42, LORICRIN, ARPC5, AHCY, HAVCR1, ATP6V0E1, CWH43, VCAM1, ZSCAN31, VAMP8, BIN1, KRT1, BCL11B, TYRP1, UGT2B17,
CSPG5, DOK5, RGS10, CALCRL, GPD1L, SERHL2, HOMER2, IL13RA2, TMEM168, RELB, SLC22A4, LGALS1, TMED9, LIG1, NFE2L2, EIF4A1, RBM3, SFTPA2, MPHOSPH9, CBFB, DHFR, JPT1, MAP2K6, RABIF, VWA1,
PIERCE1, UCHL1, UGT2A3, TNFAIP3, F3, KLF2, GLRX5, NDUFA8, CNR1, MMRN1, SIRT3, AKAP7, ENC1, UBE2G2, CCDC198, ABCA12, NKX2-2, ARSL, ASH2L, SPAG1, PJA2, ARL2BP, PCCB, KIF5C, SLC34A2,
PMP2, PIMREG, GALNT14, CYTL1, FXYD2, SERPINA3, YTHDF1, TMOD1, SULT1B1, RFC2, UQCRC2, CENPE, FJX1, COX16, RAB4A, TMEM38B, DHCR24, SPINT2, SRR, ID3, KRT10, FAM20B, AKIRIN1, CCK, ACLY

Set: CTSF
cathepsin F. Cathepsins are papain family cysteine proteinases that represent a major component of the lysosomal proteolytic system. Cathepsins generally contain a signal sequence, followed by a propeptide and then a catalytically active mature region. The very long (251 amino acid residues) proregion of the cathepsin F precursor contains a C-terminal domain similar to the pro-segment of cathepsin L-like enzymes, a 50-residue flexible linker peptide, and an N-terminal domain predicted to adopt a cystatin-like fold. The cathepsin F proregion is unique within the papain family cysteine proteases in that it contains this additional N-terminal segment predicted to share structural similarities with cysteine protease inhibitors of the cystatin superfamily. This cystatin-like domain contains some of the elements known to be important for inhibitory activity. CTSF encodes a predicted protein of 484 amino acids which contains a 19 residue signal peptide. Cathepsin F contains five potential N-glycosylation sites, and it may be targeted to the endosomal/lysosomal compartment via the mannose 6-phosphate receptor pathway. The cathepsin F gene is ubiquitously expressed, and it maps to chromosome 11q13, close to the gene encoding cathepsin W. [provided by RefSeq, Jul 2008] (NCBI Entrez Gene Database, 8722)
Link: https://ncbi.nlm.nih.gov/gene/8722
